BRD-K40175214_torin-1_LNCAP_24_h_0.04_um
Homo sapiens, Harmonizome dataset LINCS L1000 CMAP Signatures of Differentially Expressed Genes for Small Molecules

Set type: small molecule perturbation
Association: gene-small molecule associations by differential expression of gene following small molecule perturbation
Measurement: gene expression by L1000 assay

Increased expression (55):
- TENT5A (terminal nucleotidyltransferase 5A)
- ABCC5 (ATP binding cassette subfamily C member 5)
- KDM5B (lysine demethylase 5B)
- PRSS21 (serine protease 21)
- SPON1 (spondin 1)
- LAMC2 (laminin subunit gamma 2)
- ZNF589 (zinc finger protein 589)
- AAMDC (adipogenesis associated Mth938 domain containing)
- MMP7 (matrix metallopeptidase 7)
- ABCC4 (ATP binding cassette subfamily C member 4 (PEL blood group))
- MECOM (MDS1 and EVI1 complex locus)
- PLPP1 (phospholipid phosphatase 1)
- SEMA3C (semaphorin 3C)
- IRS2 (insulin receptor substrate 2)
- DUSP4 (dual specificity phosphatase 4)
- DPP4 (dipeptidyl peptidase 4)
- LAMB2 (laminin subunit beta 2)
- STK26 (serine/threonine kinase 26)
- CFB (complement factor B)
- TXNIP (thioredoxin interacting protein)
- DNM1L (dynamin 1L)
- GABBR1 (gamma-aminobutyric acid type B receptor subunit 1)
- COL4A5 (collagen type IV alpha 5 chain)
- BCAM (basal cell adhesion molecule (Lutheran blood group))
- VCAN (versican)
- H2BC5 (H2B clustered histone 5)
- PTN (pleiotrophin)
- ACSL3 (acyl-CoA synthetase long chain family member 3)
- IRS1 (insulin receptor substrate 1)
- JAG1 (jagged canonical Notch ligand 1)
- BEX3 (brain expressed X-linked 3)
- P4HTM (prolyl 4-hydroxylase, transmembrane)
- BIK (BCL2 interacting killer)
- ZMIZ1 (zinc finger MIZ-type containing 1)
- GALNT7 (polypeptide N-acetylgalactosaminyltransferase 7)
- KLK3 (kallikrein related peptidase 3)
- PPARG (peroxisome proliferator activated receptor gamma)
- HBD (hemoglobin subunit delta)
- GOLGA8B (golgin A8 family member B)
- ZNF91 (zinc finger protein 91)
- RPL36 (ribosomal protein L36)
- IGF1R (insulin like growth factor 1 receptor)
- KLK2 (kallikrein related peptidase 2)
- SPDEF (SAM pointed domain containing ETS transcription factor)
- ETV1 (ETS variant transcription factor 1)
- 1060P11.3
- GOLGA8A (golgin A8 family member A)
- PLCB4 (phospholipase C beta 4)
- SNAI2 (snail family transcriptional repressor 2)
- ACTG2 (actin gamma 2, smooth muscle)
- SPATA20 (spermatogenesis associated 20)
- IGFBP3 (insulin like growth factor binding protein 3)
- BASP1 (brain abundant membrane attached signal protein 1)
- ALDH1A3 (aldehyde dehydrogenase 1 family member A3)
- IDS (iduronate 2-sulfatase)

Decreased expression (150):
- RRM1 (ribonucleotide reductase catalytic subunit M1)
- H4C3 (H4 clustered histone 3)
- WARS1 (tryptophanyl-tRNA synthetase 1)
- PHGDH (phosphoglycerate dehydrogenase)
- TUBG1 (tubulin gamma 1)
- SMC1A (structural maintenance of chromosomes 1A)
- GINS1 (GINS complex subunit 1)
- FOXM1 (forkhead box M1)
- KIF4A (kinesin family member 4A)
- KIF18B (kinesin family member 18B)
- CENPU (centromere protein U)
- LIG1 (DNA ligase 1)
- ASF1B (anti-silencing function 1B histone chaperone)
- CDK2 (cyclin dependent kinase 2)
- PNP (purine nucleoside phosphorylase)
- TK1 (thymidine kinase 1)
- MAL (mal, T cell differentiation protein (MAL blood group))
- TYMS (thymidylate synthetase)
- CKS1B (CDC28 protein kinase regulatory subunit 1B)
- PELI1 (pellino E3 ubiquitin protein ligase 1)
- ASNS (asparagine synthetase (glutamine-hydrolyzing))
- CENPF (centromere protein F)
- CLIC4 (CLIC family member 4)
- TRBC1 (T cell receptor beta constant 1)
- MCM6 (minichromosome maintenance complex component 6)
- PCK2 (phosphoenolpyruvate carboxykinase 2, mitochondrial)
- STC2 (stanniocalcin 2)
- DERA (deoxyribose-phosphate aldolase)
- ZWINT (ZW10 interacting kinetochore protein)
- TOP2A (DNA topoisomerase II alpha)
- POLE2 (DNA polymerase epsilon 2, accessory subunit)
- HJURP (Holliday junction recognition protein)
- PIP (prolactin induced protein)
- EXO1 (exonuclease 1)
- BRCA1 (BRCA1 DNA repair associated)
- PCNA (proliferating cell nuclear antigen)
- SMC2 (structural maintenance of chromosomes 2)
- RFC4 (replication factor C subunit 4)
- ASPM (assembly factor for spindle microtubules)
- PLK1 (polo like kinase 1)
- EIF4EBP1 (eukaryotic translation initiation factor 4E binding protein 1)
- CCNA2 (cyclin A2)
- SLC7A5 (solute carrier family 7 member 5)
- PTTG1 (PTTG1 regulator of sister chromatid separation, securin)
- RFC3 (replication factor C subunit 3)
- SERPINA1 (serpin family A member 1)
- CDC20 (cell division cycle 20)
- STMN1 (stathmin 1)
- MCM10 (minichromosome maintenance 10 replication initiation factor)
- CDK1 (cyclin dependent kinase 1)
- MAD2L1 (mitotic arrest deficient 2 like 1)
- TLR4 (toll like receptor 4)
- MKI67 (marker of proliferation Ki-67)
- ATF5 (activating transcription factor 5)
- HLA-DQB1 (major histocompatibility complex, class II, DQ beta 1)
- HMGB2 (high mobility group box 2)
- NCAPG2 (non-SMC condensin II complex subunit G2)
- TMEM243 (transmembrane protein 243)
- DTL (denticleless E3 ubiquitin protein ligase adapter)
- MYBL1 (MYB proto-oncogene like 1)
- PRC1 (protein regulator of cytokinesis 1)
- MGP (matrix Gla protein)
- CEBPG (CCAAT enhancer binding protein gamma)
- PRIM1 (DNA primase subunit 1)
- OLFM1 (olfactomedin 1)
- DONSON (DNA replication fork stabilization factor DONSON)
- SPC25 (SPC25 component of NDC80 kinetochore complex)
- E2F2 (E2F transcription factor 2)
- GINS2 (GINS complex subunit 2)
- MTHFD2 (methylenetetrahydrofolate dehydrogenase (NADP+ dependent) 2, methenyltetrahydrofolate cyclohydrolase)
- AKR1B10 (aldo-keto reductase family 1 member B10)
- HELLS (helicase, lymphoid specific)
- ATF3 (activating transcription factor 3)
- RRM2 (ribonucleotide reductase regulatory subunit M2)
- PSAT1 (phosphoserine aminotransferase 1)
- LTF (lactotransferrin)
- KPNA2 (karyopherin subunit alpha 2)
- NEMP1 (nuclear envelope integral membrane protein 1)
- EMP3 (epithelial membrane protein 3 (MAM blood group))
- NUSAP1 (nucleolar and spindle associated protein 1)
- H2AX (H2A.X variant histone)
- CCNE2 (cyclin E2)
- CXCL14 (C-X-C motif chemokine ligand 14)
- TIMELESS (timeless circadian regulator)
- SLC1A4 (solute carrier family 1 member 4)
- KIF15 (kinesin family member 15)
- PMAIP1 (phorbol-12-myristate-13-acetate-induced protein 1)
- CDCA3 (cell division cycle associated 3)
- ALDH1A1 (aldehyde dehydrogenase 1 family member A1)
- NCAPG (non-SMC condensin I complex subunit G)
- CXCL12 (C-X-C motif chemokine ligand 12)
- VRK1 (VRK serine/threonine kinase 1)
- BARD1 (BRCA1 associated RING domain 1)
- MYBL2 (MYB proto-oncogene like 2)
- GATA3 (GATA binding protein 3)
- MELK (maternal embryonic leucine zipper kinase)
- CHEK2 (checkpoint kinase 2)
- SHCBP1 (SHC binding and spindle associated 1)
- YKT6 (YKT6 vesicular SNARE protein)
- QPCT (glutaminyl-peptide cyclotransferase)
- NDC80 (NDC80 kinetochore complex component)
- CDCA8 (cell division cycle associated 8)
- RCAN1 (regulator of calcineurin 1)
- IL1R2 (interleukin 1 receptor type 2)
- TMPO (thymopoietin)
- GTSE1 (G2 and S-phase expressed 1)
- NEK2 (NIMA related kinase 2)
- CCNB2 (cyclin B2)
- CENPA (centromere protein A)
- S100A10 (S100 calcium binding protein A10)
- TACC3 (transforming acidic coiled-coil containing protein 3)
- CEACAM5 (CEA cell adhesion molecule 5)
- RBBP8 (RB binding protein 8, endonuclease)
- EZH2 (enhancer of zeste 2 polycomb repressive complex 2 subunit)
- PCLAF (PCNA clamp associated factor)
- CDKN2C (cyclin dependent kinase inhibitor 2C)
- MCM5 (minichromosome maintenance complex component 5)
- CDC45 (cell division cycle 45)
- HAT1 (histone acetyltransferase 1)
- UBE2C (ubiquitin conjugating enzyme E2 C)
- DLGAP5 (DLG associated protein 5)
- RPL39L (ribosomal protein L39 like)
- TPPP3 (tubulin polymerization promoting protein family member 3)
- CDKN3 (cyclin dependent kinase inhibitor 3)
- DDIT4 (DNA damage inducible transcript 4)
- RNASEH2A (ribonuclease H2 subunit A)
- CKS2 (CDC28 protein kinase regulatory subunit 2)
- ITM2A (integral membrane protein 2A)
- HMMR (hyaluronan mediated motility receptor)
- GAPDH (glyceraldehyde-3-phosphate dehydrogenase)
- CDCA4 (cell division cycle associated 4)
- FRY (FRY microtubule binding protein)
- RFC5 (replication factor C subunit 5)
- BIRC5 (baculoviral IAP repeat containing 5)
- PBK (PDZ binding kinase)
- EBP (EBP cholestenol delta-isomerase)
- CDC25A (cell division cycle 25A)
- ATAD2 (ATPase family AAA domain containing 2)
- FANCI (FA complementation group I)
- EPB41L3 (erythrocyte membrane protein band 4.1 like 3)
- MCM7 (minichromosome maintenance complex component 7)
- SMC4 (structural maintenance of chromosomes 4)
- TPX2 (TPX2 microtubule nucleation factor)
- RAD51 (RAD51 recombinase)
- CDC6 (cell division cycle 6)
- CEP55 (centrosomal protein 55)
- GARS1 (glycyl-tRNA synthetase 1)
- APOBEC3B (apolipoprotein B mRNA editing enzyme catalytic subunit 3B)
- FEN1 (flap structure-specific endonuclease 1)
- SPAG5 (sperm associated antigen 5)
